# CPC006 PC3 6H-prl-3 inhibitor i-40.0

Organism: Homo sapiens
Source: Enrichr library LINCS L1000 Chem Pert
Set type: genes differentially expressed after treatment with a drug or compound
Resource: https://clue.io/

Up-regulated or higher (22):
ARL8B, ATF1, B3GALT2, BCAT2, CCL17, CTNNAL1, DGCR11, DOCK6, EBLN2, GUF1, HADHA, HNRNPH2, HNRNPH3, HOMER2, JPT2, NEUROG3, NRG1, PCLAF, PTK2B, SMNDC1, ZKSCAN5, ZNF451

Down-regulated or lower (17):
ASAH1, ATP6V0A1, ATXN7L1, BIRC3, CA4, CACNB1, CALCB, CCNC, CD55, CHML, CIAPIN1, DENR, DIMT1, EHBP1, HDAC6, OR2J3, TARBP1
